CRCGN016_MCF10A.WT.HP_24H:E18
Homo sapiens, Harmonizome dataset Carcinogenome Chemical Perturbation Carcinogenicity Signatures

vinyl acetate 11.56 um perturbation at 24 h in MCF10A.WT.HP (Carcinogenome)

Set type: small molecule perturbation
Association: gene-small molecule perturbation associations by differential expression of gene following small molecule perturbation
Measurement: gene expression by L1000 assay

Increased expression (33):
- SNAP25 (synaptosome associated protein 25)
- LOC122526780 (uncharacterized LOC122526780)
- MAMLD1 (mastermind like domain containing 1)
- NSG2 (neuronal vesicle trafficking associated 2)
- RAB21 (RAB21, member RAS oncogene family)
- ADAM10 (ADAM metallopeptidase domain 10)
- STMN2 (stathmin 2)
- TSEN2 (tRNA splicing endonuclease subunit 2)
- IL1B (interleukin 1 beta)
- CANT1 (calcium activated nucleotidase 1)
- HBB (hemoglobin subunit beta)
- SNX11 (sorting nexin 11)
- GABRG2 (gamma-aminobutyric acid type A receptor subunit gamma2)
- SNAP91 (synaptosome associated protein 91)
- INA (internexin neuronal intermediate filament protein alpha)
- ATP11B (ATPase phospholipid transporting 11B (putative))
- SLC12A5 (solute carrier family 12 member 5)
- CHGB (chromogranin B)
- ACTL6B (actin like 6B)
- MMP1 (matrix metallopeptidase 1)
- RUNDC3A (RUN domain containing 3A)
- AP3B2 (adaptor related protein complex 3 subunit beta 2)
- NEFM (neurofilament medium chain)
- PDYN (prodynorphin)
- TCEA2 (transcription elongation factor A2)
- RGS7 (regulator of G protein signaling 7)
- BEX2 (brain expressed X-linked 2)
- ASPHD1 (aspartate beta-hydroxylase domain containing 1)
- POLR3F (RNA polymerase III subunit F)
- GNG4 (G protein subunit gamma 4)
- VSNL1 (visinin like 1)
- GABRA1 (gamma-aminobutyric acid type A receptor subunit alpha1)
- OSGEP (O-sialoglycoprotein endopeptidase)

Decreased expression (23):
RNF167 HMG20B PSRC1 PPP2R5E PFN1 MSMO1 GDF15 DERA MAPK13 STXBP2 POLG2 PMM2 MSN ACAA1 KDM5C MATK BMAL2 GIT1 GSTT1 TGFBI ACP5 RHCG THAP11
